Gene set: CPC006 NCIH508 6H-BRD-K17140735-11.1
Species: Homo sapiens
Database: Enrichr library LINCS L1000 Chem Pert
Set type: genes differentially expressed after treatment with a drug or compound
Resource: https://clue.io/

Up-regulated or higher (157):
AASS, ABCD3, ACSF2, ACTG1, ADCYAP1, ADD3, ADH5, AK2, AMDHD2, AMIGO2, ANAPC5, ANKRA2, ANKRD12, ANP32A, AP1M2, APOE, ARHGAP28, ARHGEF3, ARID5B, ASB4, ASRGL1, ASXL2, ATG9A, ATP11A, ATP2B1,
ATP6V0C, ATXN10, ATXN2L, AURKA, B3GALT1, BAP1, BBX, BNC2, C1QA, C5, CACNA1D, CACNG4, CACNG5, CALU, CAPZA2, CARMIL1, CASKIN2, CCDC106, CCHCR1, CCL25, CCND2, CCR9, CD81, CDC27, CDC40,
CDHR1, CENPS, CETN1, CFH, CLDN7, CLN3, CLN8, CLPX, CMAS, CNTNAP2, COL1A1, COPZ2, CREB3L1, CRELD2, CTF1, CYP3A43, DBH, DCAF10, DCAF11, DDX28, DLEC1, DNAI2, DPM2, DTL, EIF1AX,
EMC7, EPHA3, EPHX2, EPOR, ERGIC3, ERLIN1, ETV2, FAIM, FBXL12, FDFT1, FOXRED2, FZD3, GPR107, GRAMD1B, GYS1, HCK, HEBP1, HEMK1, HLF, HLTF, HNF4G, HOMER2, ICA1, IDUA, IGF2R,
IGHA1, IL17RC, INTS3, JPT2, JUN, KDM4B, KIF22, KNG1, LILRA6, MAIP1, MNAT1, MVB12B, NABP1, NOSIP, NOTCH1, NOX4, NR3C1, OR2B2, OXSR1, PHKB, PKP3, PLXDC1, POLR1HASP, PSMD9, PTPRC,
RAC2, RAD51C, RAP1GAP, RARB, RBM15B, RBMX, REEP5, RNF19B, RNH1, RPAIN, SASH3, SEC63, SH3BP5, SLC27A3, SMYD3, SNCA, SPACA9, SUB1, SYNGR3, TBC1D1, TCERG1, TCF7, TRIM13, UBQLN2, VAV3,
ZNF148, ZNF839, ZNF84, ZNRF4, ZP2, ZPBP, ZRSR2

Down-regulated or lower (74):
- ACOT7 (acyl-CoA thioesterase 7)
- ACTL7A (actin like 7A)
- ADGRB1 (adhesion G protein-coupled receptor B1)
- ADK (adenosine kinase)
- ADRB3 (adrenoceptor beta 3)
- AGXT (alanine--glyoxylate aminotransferase)
- ALMS1 (ALMS1 centrosome and basal body associated protein)
- AREG (amphiregulin)
- ARL6IP4 (ARF like GTPase 6 interacting protein 4)
- ARNT (aryl hydrocarbon receptor nuclear translocator)
- ASPH (aspartate beta-hydroxylase)
- ATG2B (autophagy related 2B)
- ATP5MJ (ATP synthase membrane subunit j)
- ATP6V1D (ATPase H+ transporting V1 subunit D)
- ATXN7L1 (ataxin 7 like 1)
- BABAM2 (BRISC and BRCA1 A complex member 2)
- BAHD1 (bromo adjacent homology domain containing 1)
- BEND5 (BEN domain containing 5)
- BLNK (B cell linker)
- BLOC1S1 (biogenesis of lysosomal organelles complex 1 subunit 1)
- BMP7 (bone morphogenetic protein 7)
- C9 (complement C9)
- CACNB1 (calcium voltage-gated channel auxiliary subunit beta 1)
- CAPNS1 (calpain small subunit 1)
- CD320 (CD320 molecule)
- CD7 (CD7 molecule)
- CDR1 (cerebellar degeneration related 1)
- CHL1 (cell adhesion molecule L1 like)
- CLEC7A (C-type lectin domain containing 7A)
- COBLL1 (cordon-bleu WH2 repeat protein like 1)
- CTTN (cortactin)
- CYP2A7 (cytochrome P450 family 2 subfamily A member 7)
- DAXX (death domain associated protein)
- DCK (deoxycytidine kinase)
- DDB2 (damage specific DNA binding protein 2)
- DDX3X (DEAD-box helicase 3 X-linked)
- DNAJB1 (DnaJ heat shock protein family (Hsp40) member B1)
- EED (embryonic ectoderm development)
- EFCAB14 (EF-hand calcium binding domain 14)
- ERG28 (ergosterol biosynthesis 28 homolog)
- F10 (coagulation factor X)
- FAM184A (family with sequence similarity 184 member A)
- FBXW4P1 (F-box and WD repeat domain containing 4 pseudogene 1)
- FPGT (fucose-1-phosphate guanylyltransferase)
- GABPB1 (GA binding protein transcription factor subunit beta 1)
- GATA3 (GATA binding protein 3)
- GINS1 (GINS complex subunit 1)
- GUF1 (GTP binding elongation factor GUF1)
- GUSBP11 (GUSB pseudogene 11)
- HESX1 (HESX homeobox 1)
- IFNA14 (interferon alpha 14)
- IFNA2 (interferon alpha 2)
- IGFBP2 (insulin like growth factor binding protein 2)
- IL16 (interleukin 16)
- IQGAP1 (IQ motif containing GTPase activating protein 1)
- ITGB4 (integrin subunit beta 4)
- KAZN (kazrin, periplakin interacting protein)
- MACF1 (microtubule actin crosslinking factor 1)
- MAPKAPK2 (MAPK activated protein kinase 2)
- NFIL3 (nuclear factor, interleukin 3 regulated)
- NUS1P3 (NUS1 pseudogene 3)
- PARM1 (prostate androgen-regulated mucin-like protein 1)
- PDIA6 (protein disulfide isomerase family A member 6)
- PRKACA (protein kinase cAMP-activated catalytic subunit alpha)
- RECK (reversion inducing cysteine rich protein with kazal motifs)
- SINHCAF (SIN3-HDAC complex associated factor)
- STAT5B (signal transducer and activator of transcription 5B)
- TDRD3 (tudor domain containing 3)
- TGFB2 (transforming growth factor beta 2)
- TIMM17B (translocase of inner mitochondrial membrane 17B)
- TNIP1 (TNFAIP3 interacting protein 1)
- TPD52L2 (TPD52 like 2)
- TRIB1 (tribbles pseudokinase 1)
- ZNF862 (zinc finger protein 862)
